Organism: Homo sapiens
Source: Enrichr library LINCS L1000 Chem Pert Consensus Sigs
Set type: genes differentially expressed after treatment with a drug or compound
Resource: https://maayanlab.cloud/sigcom-lincs/#/Download

Up-regulated or higher (242):
SLC1A3, FCGBP, CALD1, TNC, MAP7, KRT1, SOX11, TUBB2A, GSTT1, ENO2, DUOX2, NMB, PCGF2, CAPZB, MPHOSPH8, CKB, PDZK1IP1, LRRC37A3, EXOC7, FIS1, CLDN4, MARCKS, CEACAM5, ADAM28, TFPI2,
GOLM1, CENPE, ENPP2, HELZ, WSB2, PLOD2, HEBP2, GSR, MRPS7, NR4A3, CNTNAP2, SLC2A1, TRAF3IP2, SMPDL3A, ARHGAP6, SNX7, SRC, GPX1, TBCA, EPS8, CDK2AP1, CST7, CXCL10, MYLIP, SERPINB3,
CLCA1, SELENOP, ME1, PLCB4, S100A9, HSPB8, PTPRM, HPGD, CNN3, ENAH, HLA-B, PFKP, IDO1, IRF8, SPON1, IMPA2, MAPK6, MED24, PLA2G7, HDHD5, MSRB2, ELP1, HLA-DQA1, STON1, KRT2,
PSMD3, ATP5PD, ZC3H12A, ANKRD10, KCNN2, MMP9, TRAF5, CD27, SMARCA1, TFF1, TENT5A, SERPINF1, DEFB4A, SPAG6, CREB3L1, ARF3, SLC6A8, DHDDS, KBTBD11, PCP4, ATP2B4, MID1, PPP1CC, MBOAT7, SEMA4A,
ATP6V1D, TRIM16, LGALS2, FYB1, MKNK1, CDK19, NUSAP1, MUC4, CXCL9, ALOX5AP, LYRM4, S100A8, RPRM, RRM1, TMPRSS2, CXCL13, SMAD1, TCF4, PKM, PIGR, AR, FAM13A, GCLC, GJA1, EMX2,
EPHX3, HNMT, HOPX, GSAP, HOXA11, CITED2, DCLK1, PGAM1, DNMT3B, IKZF1, GALNT7, QPCT, HLA-DRB1, SLC44A4, PMF1, TMEM45A, CFAP20, IKBKE, SERPINB9, GBP1, BCHE, HLA-DPA1, P4HTM, SSBP3, PSCA,
CYC1, SEMA6A, MSMB, TSPAN12, SERPINB4, TXNL4B, SOD2, GSTA1, ADAMDEC1, TUBB, RPIA, DHRS11, TMEM230, CD84, CD151, HLA-DMB, TNFSF10, MMP12, CD99, LOX, UBL3, FABP6, NUPR1, NME4, SUV39H1,
EGLN3, S100A7, GPC4, CEACAM7, CYP1A2, MICAL3, CIAO3, AKAP7, ITGB2, GNA11, CLIC4, ALDH3A2, GGA3, NUP85, QRSL1, PLCB3, CA12, BPHL, CTSH, CWH43, KCND3, GPATCH8, MRPL58, MLLT3, SLC75A1,
SELENBP1, NRN1, COG7, STAB1, DEGS1, RETREG1, DUSP2, SEMA4D, GSTA4, AKR1B10, ADM, TOX3, CTSG, MSX1, GNAS, TENM1, HLA-F, NT5C, CD81, HACD1, LY6D, PFN2, ACE2, PBX1, PCNA,
COL1A2, UBE2G2, NVL, TMEM255A, PLPP3, ABHD17B, COL21A1, TGM2, HDDC2, CP, MAPKAPK2, BPTF, LITAF, KLF4, PITX1, HOXB2, RSRC2

Down-regulated or lower (246):
ABAT ABHD3 ACSL3 ACSL4 ACVR1 ADD3 ADO AHR AIMP2 AKAP12 ALB ALCAM ALDH1A3 ALDOB ALOX15B ANPEP ANXA1 ANXA3 AOC1 AREG ARHGAP29 ARHGEF3 ARPP19 ASAP2 ATIC
ATP2A3 ATP2B1 ATP6V1C1 AZGP1 BBX BCAM BCAR3 BCL10 BGN BICC1 BMP6 C7 CADM1 CAMK2N1 CAV1 CCNE2 CCNG2 CD36 CD52 CD9 CD93 CDC42EP3 CDK17 CFD CHI3L1
CHST15 CNOT4 COL14A1 COQ8A CPB1 CPT1A CRIP2 CRISPLD2 CRP CSRP1 CTBS CXCL14 CYBA CYP1B1 CYP51A1 DDIT3 DDIT4 DHCR24 DHRS2 DKK1 DKK3 DNAJC12 DNAJC6 DPYSL2 DUSP6
E2F3 EFEMP1 EMP2 ENPP4 EPCAM ERBB4 F2RL1 FABP4 FBXO11 FCHO1 FEZ2 FKBP1B FLNB FST FZD6 G0S2 GALNT6 GAS7 GCA GLS GOLT1B GPC3 GPM6B GPRC5A GSTM3
HELLS HERPUD1 HMGCS1 HOMER1 HSD17B2 HSPA13 ICAM2 IFI6 IFIT1 IFIT5 IL17RB IL1R1 IL1R2 IL6ST INHBA INSIG1 JADE3 KCTD12 KLF10 KLF5 KRT14 KRT23 LAMA3 LAMP5 LEPR
LGALS1 LMO2 LPIN1 LPL LTBP1 LTBP3 LY96 LYPD1 LYPLA1 MAGED2 MAOB MCOLN1 MCTP1 MGLL MGP MICB MMD MSMO1 MT1E MT1G MT1H MT1HL1 MT1X MT2A MYBL1
MYL2 NAT1 NCALD NPTX2 NR3C1 NT5E NTRK2 NUDT9 OAT P2RX5 PDCD4 PDE2A PDGFC PDLIM4 PDP1 PELI1 PENK PHLDA1 PIEZO2 PLK2 PLLP PLSCR3 PPM1B PPP1R3C PROM1
PRSS3 PTGS2 PTHLH PTPRE PTPRN2 QKI QPRT RAB11FIP1 RAB29 RANBP6 RAP2A RAPGEF5 RBM12B RBP1 RBP4 RNF128 ROBO1 RPA3 RPS4Y1 RPS6KA2 RUNX1 SC5D SCG5 SCGB2A2 SCUBE2
SDC4 SERPINA1 SERPINA5 SERPINE2 SGCE SLC12A2 SLC1A4 SLC20A1 SOBP SORL1 SQLE SRPX SST STC2 STK10 SUCO SYBU SYNM SYNPO SYT1 TBC1D9 TGFA THBS1 THBS2 THBS4
TM4SF1 TM4SF4 TMBIM1 TMEM106B TNNT1 TPBG TPD52 TRPS1 TSC22D1 TSPAN13 TUBB6 TXNIP UGT2B28 VTCN1 VWF WASF1 WDR47 WIF1 XPNPEP1 ZNF200 ZNF217

Gene list: ARG-CSC-81
